# Csc markers related genes, PMC6013233 (Table2)

Organism: Homo sapiens
Source: Enrichr library Table Mining of CRISPR Studies
Set type: hits from tables of published CRISPR screens

Genes (13):
ABCC1, AKT3, CD24, CD44, EPCAM, GAS6, GAS7, LGR5, NCAM1, PIWIL2, SOX9, VEGFA, ZIP4

Study: PMC6013233
